Organism: Mus musculus
Source: Enrichr library RNAseq Automatic GEO Signatures Mouse
Set type: genes differentially expressed between conditions of a GEO RNA-seq study

Up-regulated or higher (250):
Abcb1a, Abcc5, Abi2, Abtb3, Aco1, Adamts6, AI314180, Akt3, Alas2, Angptl2, Ank1, Ankrd28, Apobec3, Apol10a, Apol11b, Aqp1, Ar, Arhgap10, Arhgap21, Arhgap5, Arid5a, Arsb, Atp1b3, Atp2b1, Baz2b, Bbx,
Bcl6, Braf, Btla, Ca2, Camk4, Camsap2, Ccdc91, Ccnyl1, Cd19, Cd22, Cd24a, Cd44, Cd99l2, Cdk5r1, Cdr2, Cebpa, Cemip2, Cep170, Cntln, Cobll1, Coro2b, Crim1, Ctse, Cx3cr1, Cxcr4,
Cxcr5, Cyfip1, Dcaf6, Dclk2, Ddx60, Cr2, Dennd1a, Dennd2d, Dgka, Dgkh, Diaph2, Dmtn, Dock5, Dse, E130308A19Rik, E2f2, Egln3, Eml4, Eml5, Epb41, Epb41l2, Epb42, Ephb6, Erc1, Erdr1x,
Ermap, Fam168a, Fam43a, Farp1, Fas, Fbxw8, Fech, Fgf13, Fhdc1, Fut8, Gbp2, Rgs16, Glcci1, Gm10254, Gm13772, Gm20517, Gm9821, Gnaq, Gphn, Gprasp1, Gypa, H3c11, Hba-a1, Hba-a2, Hbb-bs,
Hbb-bt, Hemgn, Herc1, Hexa, Ifi208, Igf1r, Ighd, Ighm, Ighv1-71, Iigp1, Ikzf3, Il16, Il18rap, Il6st, Iqgap2, Irf8, Itgb1, Jak1, Kcna3, Kcnn4, Kcnq5, Kel, Mpp1, Kmt2c, Ktn1,
Leng8, Lipa, Lrig2, Lrp6, Luzp1, Ly6a, Ly6e, Macf1, Mast2, Mast4, Mbd5, Mfsd6, Mical1, Mki67, Mprip, Mrtfb, Msh6, Myo5a, Nbeal1, Nrp1, Nsd2, Nsg2, Nt5e, Ntrk3, Id3,
P4ha1, Padi4, Pals1, Papss1, Pax5, Pcnx1, Pdcd1, Peak1, Phkb, Phlpp1, Pitpnm2, Pja2, Pkp4, Plekho1, Plxnc1, Polq, Pou2af1, Ppp6r2, Prag1, Prkd3, Ptpn11, Ptpn13, Ptpn4, Ptrh1, Qki,
Rap1gds1, Rapgef2, Rapgef6, Rcor3, Rev3l, Rfx3, Rhbdd1, Rhd, Rps27a-ps2, Rrm2, Rsad2, Samhd1, Selenop, Serinc5, Serpinb6a, Sestd1, Siae, Slc12a2, Rfc1, Slc25a13, Slc25a24, Slc26a11, Slc4a1, Slc9a7, Slc9a9,
Smtn, Sostdc1, Sox6, Spata13, Spock2, Spta1, Sptb, Ssh2, St3gal1, Stat1, Susd2, Tal1, Tanc1, Tbc1d4, Tbc1d5, Tcf12, Tcf7, Tcp11l2, Tfdp2, Tiam1, Tigit, Timp2, Tmcc2, Tox2, Trac,
Trav11, Trim10, Trps1, Tspan33, Tspan5, Ttc3, Txlnb, Ube2e3, Usf3, Usp6nl, Vcam1, Vezt, Vim, Vopp1, Vwa5a, Vwa8, Wls, Wrn, Xpr1, Zbtb20, Zeb1, Zfp365, Zfp827, Zmynd11

Down-regulated or lower (250):
Igkv4-68, Hip1, Cdc42bpg, Arl4c, Ddr1, Igha, Tns2, Idi1, Sema6b, Smc4, Podnl1, Tob1, Scpep1, Ano8, Srebf2, Itgb5, Igkv8-30, Marveld1, Dmrt2, Igkv8-27, Nrn1, Gm14648, Ms4a4c, Ifitm1, Kcnh2,
Pagr1a, Rasal1, Ighv1-72, Cbx4, Ighg3, Gsn, Rab11fip4, Prkcz, Cdcp1, Ahr, Dusp2, Card10, Cep170b, Cacna1g, Ighg2c, Ybx3, Adcy6, Ighv8-12, Smpdl3b, Gzmb, Ighv2-6, Ptprk, Satb1, Rps19, Stk32c,
Gpr55, Prrt1, Ddx3x, Ildr1, Ccr2, 1700001O22Rik, Hic1, Lmtk3, Ret, Grb7, Ckb, Gse1, Asb2, Slc5a5, Pik3ap1, Unc5a, Cyp51, Stmn2, Als2cl, Cacna1i, Fam234a, Tbc1d2, Ccl5, Eif3j2, Ldlr,
Ighv1-64, Crb3, Niban3, Meis3, Inpp4b, Pcdhgc3, Ccng1, Rgs1, Cyb561, Capza1-ps1, Plac8, Itga4, Ankrd13b, Gm33707, Rpl37a, St14, Dsp, Rpl30-ps8, Klc3, Igkv1-110, Ero1a, Wwc1, Ier3, Kremen2, Anxa6,
Trav11d, Chsy1, Itgae, Runx3, Phlda3, Zfp268, Lmna, Mal, Igf2bp3, Epha3, Mbnl1, Gcat, Igkv1-117, Ighg2b, Rpl13a, Bhlhe40, Ifitm3, Clic4, Pcsk1, Baiap3, Tspoap1, Sell, Ngp, Eid2, Padi2,
Hsph1, Crmp1, S100a6, Ppp2r2c, Smad7, Ccr5, Pde2a, Kdf1, Itgam, Sytl2, Spint2, Ralgds, Atp1a3, Kcnk6, Mgat4b, Cebpb, Mtss1, Palm, Wfikkn2, Pawr, Igkc, Sox4, Epcam, Tmem238, Ptms,
Niban2, Tbkbp1, Misp3, Camk2n1, Themis, Epop, Itga1, Npdc1, Kcnc1, Nlgn2, Itgb3, Hnf1b, Irak3, H3c10, Vat1, Atp8a2, Clstn1, Slco4a1, Scart2, Gas7, Ifi209, Rundc3a, Myadm, Adam19, Tmem64,
St8sia1, Hid1, Castor2, Ighv1-19, S100a8, Nccrp1, Itpripl2, Ighv1-81, Igsf9b, Cd8a, Hmgcr, Crip1, Jup, Gm3500, Il12rb2, Pycard, Ppdpf, Apoo-ps, Itgax, S100a9, Srxn1, Rps15, H2aj, Ifitm2, Sult4a1,
mt-Nd3, Mmp9, Arhgef17, Ltf, Ptprs, Pmm1, Rpl17, Pdgfb, Ripk4, Tsc22d3, Lyz2, Arhgap9, Rpl18, Ighg1, Adam8, Igfbp4, Cxcr6, Cd200, Epas1, Tm6sf1, Espn, Stard10, Lgals3, Gm7803, Tent5a,
St6galnac1, Cd226, Fbxo41, Id2, Penk, Mxd1, Dusp5, Ggt1, Lsr, Prr7, Jchain, Ighv1-59, Ccdc92, Dhcr24, Bspry, Prss16, Hmgcs1, 9930111J21Rik2, Igkv3-7, Ighv9-3, Igf2r, Pak6, H1f0, Ms4a4b, Junb

Set: Role Nsd2 Follicular Helper GSE130550 1
Study: GSE130550
